Organism: Homo sapiens
Source: Harmonizome dataset CMAP Signatures of Differentially Expressed Genes for Small Molecules
Set type: small molecule perturbation
Association: gene-small molecule associations by differential expression of gene following small molecule perturbation
Measurement: gene expression by microarray

Increased expression (99):
- DTX2P1-UPK3BP1-PMS2P11 (DTX2P1-UPK3BP1-PMS2P11 readthrough, transcribed pseudogene)
- ARHGEF15 (Rho guanine nucleotide exchange factor 15)
- COBLL1 (cordon-bleu WH2 repeat protein like 1)
- NCAPH2 (non-SMC condensin II complex subunit H2)
- ACTL8 (actin like 8)
- LOC257152
- ZNF286A (zinc finger protein 286A)
- CTBP2 (C-terminal binding protein 2)
- LMOD1 (leiomodin 1)
- CLCA1 (chloride channel accessory 1)
- EVI5 (ecotropic viral integration site 5)
- CD44 (CD44 molecule (IN blood group))
- CEP41 (centrosomal protein 41)
- FAM110B (family with sequence similarity 110 member B)
- INPP5K (inositol polyphosphate-5-phosphatase K)
- SPAM1 (sperm adhesion molecule 1)
- MTCL2 (microtubule crosslinking factor 2)
- EDAR (ectodysplasin A receptor)
- FOXE1 (forkhead box E1)
- CPED1 (cadherin like and PC-esterase domain containing 1)
- CAMK4 (calcium/calmodulin dependent protein kinase IV)
- PDE1B (phosphodiesterase 1B)
- CHN2 (chimerin 2)
- PVR (PVR cell adhesion molecule)
- AIF1 (allograft inflammatory factor 1)
- HP1BP3 (heterochromatin protein 1 binding protein 3)
- OSGIN2 (oxidative stress induced growth inhibitor family member 2)
- FGFR1 (fibroblast growth factor receptor 1)
- RASL11B (RAS like family 11 member B)
- CHRNA1 (cholinergic receptor nicotinic alpha 1 subunit)
- ZNF778 (zinc finger protein 778)
- LRP6 (LDL receptor related protein 6)
- LRRC17 (leucine rich repeat containing 17)
- C2 (complement C2)
- MTAP (methylthioadenosine phosphorylase)
- CDKL1 (cyclin dependent kinase like 1)
- AFF2 (ALF transcription elongation factor 2)
- S100A4 (S100 calcium binding protein A4)
- ZFYVE9 (zinc finger FYVE-type containing 9)
- PLA2G6 (phospholipase A2 group VI)
- TMPRSS3 (transmembrane serine protease 3)
- DTNA (dystrobrevin alpha)
- ADGRL1 (adhesion G protein-coupled receptor L1)
- PTCRA (pre T cell antigen receptor alpha)
- RERE (arginine-glutamic acid dipeptide repeats)
- AGMAT (agmatinase (putative))
- STX5 (syntaxin 5)
- CAMK1 (calcium/calmodulin dependent protein kinase I)
- IGHG1 (immunoglobulin heavy constant gamma 1 (G1m marker))
- BHLHE41 (basic helix-loop-helix family member e41)
- ANP32A-IT1 (ANP32A intronic transcript 1)
- OSMR (oncostatin M receptor)
- FDPS (farnesyl diphosphate synthase)
- SEMA4A (semaphorin 4A)
- SLC6A6 (solute carrier family 6 member 6)
- IPO8 (importin 8)
- RMND5A (required for meiotic nuclear division 5 homolog A)
- XPNPEP1 (X-prolyl aminopeptidase 1)
- ING2 (inhibitor of growth family member 2)
- MMP15 (matrix metallopeptidase 15)
- CCDC93 (CCC complex scaffolding subunit CCDC93)
- ZBTB22 (zinc finger and BTB domain containing 22)
- TSPAN32 (tetraspanin 32)
- CNN2 (calponin 2)
- DAPK3 (death associated protein kinase 3)
- CYB561 (cytochrome b561)
- KCNJ15 (potassium inwardly rectifying channel subfamily J member 15)
- MAP2K2 (mitogen-activated protein kinase kinase 2)
- STAT5B (signal transducer and activator of transcription 5B)
- EGFR (epidermal growth factor receptor)
- CDK14 (cyclin dependent kinase 14)
- MTMR2 (myotubularin related protein 2)
- PTBP3 (polypyrimidine tract binding protein 3)
- RPL35A (ribosomal protein L35a)
- MYL10 (myosin light chain 10)
- MED31 (mediator complex subunit 31)
- KLF12 (KLF transcription factor 12)
- HBEGF (heparin binding EGF like growth factor)
- SNX13 (sorting nexin 13)
- ASIC1 (acid sensing ion channel subunit 1)
- PCSK6 (proprotein convertase subtilisin/kexin type 6)
- SREBF2 (sterol regulatory element binding transcription factor 2)
- ALS2CL (ALS2 C-terminal like)
- IGHA1 (immunoglobulin heavy constant alpha 1)
- SH3BP2 (SH3 domain binding protein 2)
- ISL1 (ISL LIM homeobox 1)
- OTUD4 (OTU deubiquitinase 4)
- SKA1 (spindle and kinetochore associated complex subunit 1)
- EPOR (erythropoietin receptor)
- STXBP5L (syntaxin binding protein 5L)
- RBM26 (RNA binding motif protein 26)
- IFIT1 (interferon induced protein with tetratricopeptide repeats 1)
- NF2 (NF2, moesin-ezrin-radixin like (MERLIN) tumor suppressor)
- TGFBR3 (transforming growth factor beta receptor 3)
- BCR (BCR activator of RhoGEF and GTPase)
- C8orf44 (chromosome 8 putative open reading frame 44)
- TMEM259 (transmembrane protein 259)
- TMEM209 (transmembrane protein 209)
- APC (APC regulator of Wnt signaling pathway)

Decreased expression (99):
SLC17A5, STX1A, MACO1, ZNF516, MAD1L1, NKAIN1, MYOZ3, ANKZF1, AFF4, REM1, SPIDR, WLS, ALPK1, ANXA1, ITPKC, CDK9, PADI1, CHST7, NHEJ1, DHX57, ZNF442, B3GNT4, SPTLC3, FAM204A, THAP7,
PRF1, SLC25A23, EVPL, WDR91, UPK3B, FAM186A, MXD3, STIM1, PRSS22, POLR3D, TRAPPC11, PLEKHO2, ZNF492, FGD1, RNASEL, MUC3A, ZNF767P, PCDHB3, ABHD14A, UGGT2, LYPLA2P1, MAP3K6, CRELD1, INO80D, SNAI2,
ERN2, KYAT1, NALF1, ARSB, USB1, LHFPL2, TUBA3D, KCNN4, ROM1, POLL, VGF, SPINK4, ITPKB, LMNB1, PRSS16, RNF122, CYP2R1, PHLPP1, NIPAL2, PLEKHA6, CENPO, SULT1E1, UBQLN4, SIRT2, ODAD2,
MED9, RPAP1, RASSF2, CCDC85C, MICOS10P1, HOXC8, BCL2L2, POLH, IDI2-AS1, SLC12A5, DNAL4, GUCY1B2, RASA2, PLSCR4, KRT31, GPR19, KRT24, KRT13, SH3BGR, PPP1R3C, HERC5, LRRTM2, LOC100286895, DAPP1

Gene list: dapsone-5498
